Organism: Homo sapiens
Source: Enrichr library LINCS L1000 Chem Pert
Set type: genes differentially expressed after treatment with a drug or compound
Resource: https://clue.io/

Up-regulated or higher (48):
- PRAME (PRAME nuclear receptor transcriptional regulator)
- GULP1 (GULP PTB domain containing engulfment adaptor 1)
- SCD (stearoyl-CoA desaturase)
- PLK2 (polo like kinase 2)
- SCARB1 (scavenger receptor class B member 1)
- SEPTIN9 (septin 9)
- CD69 (CD69 molecule)
- RABGAP1L (RAB GTPase activating protein 1 like)
- LTBP3 (latent transforming growth factor beta binding protein 3)
- HLA-DQA1 (major histocompatibility complex, class II, DQ alpha 1)
- ACTG2 (actin gamma 2, smooth muscle)
- OSR2 (odd-skipped related transciption factor 2)
- MGP (matrix Gla protein)
- DUSP10 (dual specificity phosphatase 10)
- CDK2AP1 (cyclin dependent kinase 2 associated protein 1)
- KAT6B (lysine acetyltransferase 6B)
- POSTN (periostin)
- GDF15 (growth differentiation factor 15)
- EGFL6 (EGF like domain multiple 6)
- EEIG1 (estrogen-induced osteoclastogenesis regulator 1)
- COL15A1 (collagen type XV alpha 1 chain)
- SPON2 (spondin 2)
- SLC6A8 (solute carrier family 6 member 8)
- EPHA3 (EPH receptor A3)
- FXYD2 (FXYD domain containing ion transport regulator 2)
- TFAP2A (transcription factor AP-2 alpha)
- H2BC12 (H2B clustered histone 12)
- HOXA5 (homeobox A5)
- S100A4 (S100 calcium binding protein A4)
- HEBP1 (heme binding protein 1)
- LPCAT1 (lysophosphatidylcholine acyltransferase 1)
- TOX (thymocyte selection associated high mobility group box)
- SQSTM1 (sequestosome 1)
- HPGD (15-hydroxyprostaglandin dehydrogenase)
- CAPN1 (calpain 1)
- WFDC2 (WAP four-disulfide core domain 2)
- MUC1 (mucin 1, cell surface associated)
- AK1 (adenylate kinase 1)
- CYFIP2 (cytoplasmic FMR1 interacting protein 2)
- DLK1 (delta like non-canonical Notch ligand 1)
- VDAC1 (voltage dependent anion channel 1)
- TYMS (thymidylate synthetase)
- GPER1 (G protein-coupled estrogen receptor 1)
- ECI2 (enoyl-CoA delta isomerase 2)
- MMP7 (matrix metallopeptidase 7)
- CCL19 (C-C motif chemokine ligand 19)
- PRR7 (proline rich 7, synaptic)
- SMNDC1 (survival motor neuron domain containing 1)

Down-regulated or lower (67):
CHIC2 INAVA CHST15 MXRA5 ALDH2 CFD MINDY1 PLEK2 CREG1 LPAR6 AKR1B10 MAPKAPK5 GBP1 MT1M CD200 FBXL12 LRRC15 ITM2A HSBP1 BMP2 RIN2 EGR3 MAP7 PLCXD1 SKP1
LMCD1 DUSP4 SCG5 ETS2 COL10A1 EIF4A1 DMTF1 PIP TDP2 ANXA1 ATP8B1 THBS2 BPHL MARCKS PXMP2 FLRT2 PBX3 TSPAN8 TFF1 CD36 CHN2 PRSS23 SRSF7 CLC LPAR1
TM4SF1 AZGP1 EIF1AX HAL ID4 UCHL3 ZNF430 MAFB UGDH CCND2 PKN2 MSMB SOX9 NXN ID1 HAUS2 GPX3

Set: LJP007 MCF7 24H-PD-0325901-1.11
